# HNMT

Organism: Homo sapiens
Source: Harmonizome dataset LINCS L1000 CMAP CRISPR Knockout Consensus Signatures
Set type: gene perturbation
Association: gene-gene associations by differential expression of gene A following perturbation of gene B
Measurement: gene expression by L1000 assay

histamine N-methyltransferase. In mammals, histamine is metabolized by two major pathways: N(tau)-methylation via histamine N-methyltransferase and oxidative deamination via diamine oxidase. This gene encodes the first enzyme which is found in the cytosol and uses S-adenosyl-L-methionine as the methyl donor. In the mammalian brain, the neurotransmitter activity of histamine is controlled by N(tau)-methylation as diamine oxidase is not found in the central nervous system. A common genetic polymorphism affects the activity levels of this gene product in red blood cells. Multiple alternatively spliced transcript variants that encode different proteins have been found for this gene. [provided by RefSeq, Jul 2008] (NCBI Entrez Gene Database, 3176)

Increased expression (249):
S100A9, S100A8, ALDH3A1, CHAC1, STEAP1, FABP5, CCNB1, HSD11B1, MYBPC1, LYZ, SYNGR3, SLC7A11, HMGCS1, LTF, CSTA, LCN2, TMEM100, TMEM14A, COPS7A, ITGAE, CXCL5, ALDH1A1, MNDA, SLC38A6, HOPX,
FCER1G, CDKN3, EIF1AY, GSTA4, CYB5A, CST7, ME1, BMP4, MMP12, SLN, TMEM267, PI3, C1QTNF3, SMPX, CKS2, MYL2, GPX2, ACTA1, TFF3, TTN, CXCL8, NAMPT, SPON2, SRGN, RARRES1,
APOC1, CSRP3, HS3ST1, RAD23B, ALOX5AP, CKM, REG3A, RPS4Y1, MYL1, AMACR, GATA6, LY6D, SERPINB3, S100A12, FOXD1, CHI3L1, MYH2, SLC2A5, SERPINB9, NMU, BIN1, ACTN2, PIR, CD69, AKR1C3,
IGFBP4, MS4A6A, TRIM16, NTS, KLHL41, NAV3, POLE2, CD2, ADA, BLVRB, SH3BGR, FABP7, ITM2A, F2RL1, FPR1, CA3, AKR1B10, POPDC3, PAGE4, TSPAN6, DCK, BAG2, SERPINB4, KLK6, CFD,
MYOT, SLC1A1, TNNT1, DSE, RNASE1, COQ8A, TNNC1, MMP10, PTPRD, GZMB, MRPS12, MNAT1, PRF1, NMT2, LGR5, HSPA14, MAD2L1, ARMCX6, PBK, HBD, DLGAP5, WNT5A, NUDT9, FCER1A, SRC,
TPK1, NUDT11, GGH, EFEMP1, GZMH, ACTC1, EFHD2, ENC1, CAV2, ZNF274, SLC15A2, CX3CR1, SLC25A11, DSG3, SLC1A3, SELENOT, SUB1, DNTT, MB, TMPRSS4, TNFAIP2, SPON1, TYROBP, ITGAM, REG1A,
KDM5D, TIMM22, PLBD1, FCN1, HP, ITGB2, TPM3, PITX2, GYPC, AQP9, BAALC, SRPX2, TMEM38B, ALDH2, UCHL1, NKG7, TNNC2, PLA2G2A, CD48, PENK, DUOX2, FIS1, TRIB2, NEDD4, ELP5,
MAGEH1, PPIC, FBXO11, NXT2, GZMA, MYOM2, PRDX4, LDB3, TSPAN8, TAF9, TPM2, MYRF, TNFAIP6, ATP11B, RHOA, CD99, THAP1, PTPRG, GSAP, ANXA3, GLIPR1, EVI2A, CD8A, PTN, RNH1,
VCAM1, SPINK2, PRR16, IER3IP1, LST1, CXCL3, IL7R, ELANE, TDO2, AKAP7, LACTB2, TNFAIP8, GALNT1, LPAR1, BATF3, PSMA3, AMDHD2, FGFR1, TFPI, ATP2A1, RPL23AP7, TNNI1, ERAP2, CYP2E1, CRK,
GTF2A2, PSMB9, NMB, CD86, GPR65, TIPIN, GCLC, COMMD10, COMMD3, PRKCQ, MYOZ2, DIMT1, PREB, FOXG1, EPHB2, CASP1, CLEC4A, H2AX, CLIC3, SDHAF3, CREB3L1, DAPK1, SNX3, DES

Decreased expression (249):
GNAS, CXCL14, NAV2, ZDHHC6, SFRP1, TUBB2B, PEG10, BST2, PDCD4, HSPA1A, TXLNA, PLIN2, GRIA2, L1CAM, PEG3, LUM, CHGB, AQP3, HSD11B2, HERPUD1, SNAP25, FOLR1, KRT14, HLA-DQA1, OSBPL10,
MT1H, DACH1, MT1F, MT1G, DNAJC12, SYNE2, ADGRF5, SERPINA1, SERPINA5, SCGB1D2, MGLL, CYP27B1, NFIB, MT1E, EIF2S3, MTARC1, MGP, LIMCH1, CRABP2, MEIS1, ARHGAP29, CEACAM1, UCP2, SCGB2A1, CDH1,
CRABP1, ASPN, CYFIP2, PRDX2, SLIT2, IGFBP5, DLK1, EIF5A, A2M, MYH11, MXRA5, SLC26A2, TPP1, BTG2, MKNK2, CARMIL1, LRRFIP1, LCP1, ZMYND8, RASA4, KRT17, MT1X, MT1HL1, SEC14L1, ADCY9,
PODXL, SGCG, CTSA, EIF6, DSP, NINL, ADCY1, KCTD14, ARHGEF3, PNN, COL4A3, IFI6, HEY1, EIF5B, CEACAM7, CD44, PLK1, PCK1, RGS5, PBX3, NVL, EPCAM, SLC20A1, GOLGA8A, INAVA,
PABPC4, ARHGEF40, INSR, SORBS2, OGDHL, APOH, CRISP3, IFIT3, KRT18, RRAGD, PDIA3, LAMB1, NUDC, GPC3, LGALS3BP, FNBP1L, SIK1, COL15A1, PLAAT4, CREB3L2, ELF5, NFATC3, KRT23, LAMP5, IGSF3,
C3, MT2A, RREB1, FARP1, HSPA4, BEX4, CPE, KCNK3, PAM, RNF167, POSTN, NPY1R, IL17RB, UGT2B28, GRAMD2B, SOBP, PRSS21, SLC18A1, NR2F6, PLAT, QPRT, SARAF, ABAT, FGFR2, SLC43A3,
CHD4, ALB, TFPI2, SKIC2, SDC4, MAB21L1, MFAP5, ESRP2, WWP2, KDM5A, STK26, GALNT6, ANKS1A, GOLGB1, TMEM45A, NPTX1, FRZB, SOWAHC, MAOB, IVNS1ABP, GBP2, INPPL1, ZNF160, THBS1, WEE1,
IFIT1, CDIPT, SEC11A, BTG3, PRKCSH, PABPC3, NEDD4L, CHD7, AEBP1, CHGA, INPP5A, TMT1A, RRBP1, BMP2, INA, TENT5A, ARNT2, ARG2, ATP1A1, ATP6V1B1, ISYNA1, THOC2, KLK1, ESR1, DNAJA1,
CALD1, WNK1, MX1, CD40, JUP, FKBP5, FUBP1, PUM1, DUSP9, PNMA8A, ITPRID2, OSBPL9, TNFRSF21, ASAP2, NID1, MAF, PRKACB, ST6GAL1, FLNA, CHKB, RET, PGAP6, TUBB2A, EIF3H, TMSB15A,
IGF1R, BANP, CPB1, THBD, SEZ6L2, CTSC, CXADR, PPFIBP2, TRPS1, MXI1, STMN2, PTK2, COLEC11, CYB5R2, PDE2A, MYH10, AKAP8L, PRAME, ATP6V1H, NOLC1, PA2G4, GCH1, TNFRSF10B, FOSB

Link: https://ncbi.nlm.nih.gov/gene/3176
